Gene set: CPC006 NCIH508 6H-BRD-K52075040-44.4
Species: Homo sapiens
Database: Enrichr library LINCS L1000 Chem Pert
Set type: genes differentially expressed after treatment with a drug or compound
Resource: https://clue.io/

Up-regulated or higher (123):
- HAVCR1 (hepatitis A virus cellular receptor 1)
- ATXN2L (ataxin 2 like)
- B9D2 (B9 domain containing 2)
- MAP2K2 (mitogen-activated protein kinase kinase 2)
- ABCF2 (ATP binding cassette subfamily F member 2)
- DNAI2 (dynein axonemal intermediate chain 2)
- BTD (biotinidase)
- ZRSR2 (zinc finger CCCH-type, RNA binding motif and serine/arginine rich 2)
- HLF (HLF transcription factor, PAR bZIP family member)
- DTX2 (deltex E3 ubiquitin ligase 2)
- APOE (apolipoprotein E)
- IGHM (immunoglobulin heavy constant mu)
- FAM131B (family with sequence similarity 131 member B)
- CLEC16A (C-type lectin domain containing 16A)
- UBE2C (ubiquitin conjugating enzyme E2 C)
- MVB12B (multivesicular body subunit 12B)
- PTK2B (protein tyrosine kinase 2 beta)
- IMPG1 (interphotoreceptor matrix proteoglycan 1)
- PRCP (prolylcarboxypeptidase)
- C1QA (complement C1q A chain)
- WASHC3 (WASH complex subunit 3)
- PPIA (peptidylprolyl isomerase A)
- SLC27A3 (solute carrier family 27 member 3)
- RNF34 (ring finger protein 34)
- UBQLN2 (ubiquilin 2)
- NCR3 (natural cytotoxicity triggering receptor 3)
- C11orf71 (chromosome 11 open reading frame 71)
- ETV2 (ETS variant transcription factor 2)
- ZNF84 (zinc finger protein 84)
- KIF15 (kinesin family member 15)
- IFNGR1 (interferon gamma receptor 1)
- GRK6 (G protein-coupled receptor kinase 6)
- ARHGAP28 (Rho GTPase activating protein 28)
- HSP90B1 (heat shock protein 90 beta family member 1)
- CDC40 (cell division cycle 40)
- ZNF10 (zinc finger protein 10)
- CLU (clusterin)
- MIA2 (MIA SH3 domain ER export factor 2)
- ADCK2 (aarF domain containing kinase 2)
- ZNRF4 (zinc and ring finger 4)
- ANKRA2 (ankyrin repeat family A member 2)
- KNL1 (kinetochore scaffold 1)
- ID4 (inhibitor of DNA binding 4)
- ZNF586 (zinc finger protein 586)
- KIF22 (kinesin family member 22)
- FOXC2 (forkhead box C2)
- BAP1 (BRCA1 associated deubiquitinase 1)
- ZP2 (zona pellucida glycoprotein 2)
- KDM4A (lysine demethylase 4A)
- NR0B2 (nuclear receptor subfamily 0 group B member 2)
- APOA1 (apolipoprotein A1)
- ENSA (endosulfine alpha)
- NALF1 (NALCN channel auxiliary factor 1)
- EDEM1 (ER degradation enhancing alpha-mannosidase like protein 1)
- ARL2BP (ARF like GTPase 2 binding protein)
- HOMER2 (homer scaffold protein 2)
- IL22RA1 (interleukin 22 receptor subunit alpha 1)
- CDHR1 (cadherin related family member 1)
- ADH5 (alcohol dehydrogenase 5 (class III), chi polypeptide)
- BRAP (BRCA1 associated protein)
- SUB1 (SUB1 regulator of transcription)
- FAM149B1 (family with sequence similarity 149 member B1)
- DICER1 (dicer 1, ribonuclease III)
- YIPF1 (Yip1 domain family member 1)
- BLTP1 (bridge-like lipid transfer protein family member 1)
- CEP68 (centrosomal protein 68)
- RBMX (RNA binding motif protein X-linked)
- ACSBG1 (acyl-CoA synthetase bubblegum family member 1)
- C1QB (complement C1q B chain)
- SHTN1 (shootin 1)
- ADCY2 (adenylate cyclase 2)
- DTNA (dystrobrevin alpha)
- CLTB (clathrin light chain B)
- CD44 (CD44 molecule (IN blood group))
- SH3BP5 (SH3 domain binding protein 5)
- INTS3 (integrator complex subunit 3)
- ADD3 (adducin 3)
- HLTF (helicase like transcription factor)
- CRTAP (cartilage associated protein)
- PLCE1 (phospholipase C epsilon 1)
- OGT (O-linked N-acetylglucosamine (GlcNAc) transferase)
- ALDH1A3 (aldehyde dehydrogenase 1 family member A3)
- SEC63 (SEC63 protein translocation regulator)
- PRX (periaxin)
- PTPN22 (protein tyrosine phosphatase non-receptor type 22)
- ASAP2 (ArfGAP with SH3 domain, ankyrin repeat and PH domain 2)
- PHGDH (phosphoglycerate dehydrogenase)
- REEP5 (receptor accessory protein 5)
- AP1M2 (adaptor related protein complex 1 subunit mu 2)
- LDB1 (LIM domain binding 1)
- HSPA1L (heat shock protein family A (Hsp70) member 1 like)
- ARL6IP1 (ARL6 interacting reticulophagy regulator 1)
- HTR5A (5-hydroxytryptamine receptor 5A)
- ZZEF1 (zinc finger ZZ-type and EF-hand domain containing 1)
- COPZ2 (coat protein complex I subunit zeta 2)
- CCDC59 (coiled-coil domain containing 59)
- RASA1 (RAS p21 protein activator 1)
- NREP (neuronal regeneration related protein)
- ZNF839 (zinc finger protein 839)
- NR0B1 (nuclear receptor subfamily 0 group B member 1)
- CCND1 (cyclin D1)
- NOX4 (NADPH oxidase 4)
- CLN8 (CLN8 transmembrane ER and ERGIC protein)
- PTPN1 (protein tyrosine phosphatase non-receptor type 1)
- PPFIBP2 (PPFIB scaffold protein 2)
- JPT2 (Jupiter microtubule associated homolog 2)
- PKP3 (plakophilin 3)
- IL17RC (interleukin 17 receptor C)
- LST1 (leukocyte specific transcript 1)
- POLR1HASP (POLR1H antisense, pseudogene)
- CARMIL1 (capping protein regulator and myosin 1 linker 1)
- CEP72 (centrosomal protein 72)
- VAT1 (vesicle amine transport 1)
- HEBP1 (heme binding protein 1)
- L1CAM (L1 cell adhesion molecule)
- CAPZA2 (capping actin protein of muscle Z-line subunit alpha 2)
- HNF4G (hepatocyte nuclear factor 4 gamma)
- BBS4 (Bardet-Biedl syndrome 4)
- XYLB (xylulokinase)
- SLC29A1 (solute carrier family 29 member 1 (Augustine blood group))
- IFT81 (intraflagellar transport 81)
- FGA (fibrinogen alpha chain)
- ASRGL1 (asparaginase and isoaspartyl peptidase 1)

Down-regulated or lower (81):
- B4GALT1 (beta-1,4-galactosyltransferase 1)
- FUBP1 (far upstream element binding protein 1)
- DDX3X (DEAD-box helicase 3 X-linked)
- SLC25A14 (solute carrier family 25 member 14)
- BACE2 (beta-secretase 2)
- GTF2E2 (general transcription factor IIE subunit 2)
- CHKA (choline kinase alpha)
- APOBR (apolipoprotein B receptor)
- EHD1 (EH domain containing 1)
- ADM (adrenomedullin)
- EID1 (EP300 interacting inhibitor of differentiation 1)
- CCL18 (C-C motif chemokine ligand 18)
- ATP6V0A2 (ATPase H+ transporting V0 subunit a2)
- DNAH17 (dynein axonemal heavy chain 17)
- OXA1L (OXA1L mitochondrial inner membrane insertase)
- CALM1 (calmodulin 1)
- INPP1 (inositol polyphosphate-1-phosphatase)
- MAPKBP1 (mitogen-activated protein kinase binding protein 1)
- ADRB2 (adrenoceptor beta 2)
- AP3S2 (adaptor related protein complex 3 subunit sigma 2)
- ARID3B (AT-rich interaction domain 3B)
- SMNDC1 (survival motor neuron domain containing 1)
- ADRB3 (adrenoceptor beta 3)
- CCDC33 (coiled-coil domain containing 33)
- LSR (lipolysis stimulated lipoprotein receptor)
- EPHB3 (EPH receptor B3)
- ATP9A (ATPase phospholipid transporting 9A)
- CD209 (CD209 molecule)
- LAMA3 (laminin subunit alpha 3)
- EPS8 (EGFR pathway substrate 8, signaling adaptor)
- KAZALD1 (Kazal type serine peptidase inhibitor domain 1)
- GATA3 (GATA binding protein 3)
- AKR1C1 (aldo-keto reductase family 1 member C1)
- ESRRA (estrogen related receptor alpha)
- METRN (meteorin, glial cell differentiation regulator)
- PAK6 (p21 (RAC1) activated kinase 6)
- DENR (density regulated re-initiation and release factor)
- DAXX (death domain associated protein)
- CD163 (CD163 molecule)
- CLCN6 (Cl-/H+ antiporter 6)
- BRD4 (bromodomain containing 4)
- CDH9 (cadherin 9)
- ASMT (acetylserotonin O-methyltransferase)
- IKBKE (inhibitor of nuclear factor kappa B kinase subunit epsilon)
- HLA-DRA (major histocompatibility complex, class II, DR alpha)
- DDB2 (damage specific DNA binding protein 2)
- MAPKAPK2 (MAPK activated protein kinase 2)
- C2CD2 (C2 calcium dependent domain containing 2)
- HOXB8 (homeobox B8)
- ATP6V0C (ATPase H+ transporting V0 subunit c)
- CAPNS1 (calpain small subunit 1)
- FAM184A (family with sequence similarity 184 member A)
- ZSCAN5A (zinc finger and SCAN domain containing 5A)
- ADAM28 (ADAM metallopeptidase domain 28)
- ASGR2 (asialoglycoprotein receptor 2)
- CNTLN (centlein)
- ASB1 (ankyrin repeat and SOCS box containing 1)
- PMP22 (peripheral myelin protein 22)
- JADE2 (jade family PHD finger 2)
- CCDC25 (coiled-coil domain containing 25)
- CALU (calumenin)
- AASDHPPT (aminoadipate-semialdehyde dehydrogenase-phosphopantetheinyl transferase)
- NPRL2 (NPR2 like, GATOR1 complex subunit)
- ADAMTS9 (ADAM metallopeptidase with thrombospondin type 1 motif 9)
- PROM1 (prominin 1)
- ADAMTS7 (ADAM metallopeptidase with thrombospondin type 1 motif 7)
- RAI14 (retinoic acid induced 14)
- NOP14-AS1 (NOP14 antisense RNA 1)
- NALF2 (NALCN channel auxiliary factor 2)
- BMP7 (bone morphogenetic protein 7)
- ITGA8 (integrin subunit alpha 8)
- ALMS1 (ALMS1 centrosome and basal body associated protein)
- RECK (reversion inducing cysteine rich protein with kazal motifs)
- HADHB (hydroxyacyl-CoA dehydrogenase trifunctional multienzyme complex subunit beta)
- DHRS2 (dehydrogenase/reductase 2)
- CCL5 (C-C motif chemokine ligand 5)
- TPD52L2 (TPD52 like 2)
- ATXN7L1 (ataxin 7 like 1)
- ZSWIM1 (zinc finger SWIM-type containing 1)
- EHMT1 (euchromatic histone lysine methyltransferase 1)
- DNAH3 (dynein axonemal heavy chain 3)
